# Bezafibrate-617 mg/kg in Corn Oil-Rat-Liver-0.25d

Organism: Rattus norvegicus
Source: Enrichr library DrugMatrix
Set type: genes differentially expressed in rat or human cells and tissues after a compound
Resource: https://ntp.niehs.nih.gov/drugmatrix/

Up-regulated or higher (298):
Herpud1, Shmt2, Ube2g2, Serp1, Ppcs, Ephx2, Trappc6a, Rarres2, Fkbp11, Dexi, Ftcd, Grpel1, Baat, Slc6a13, Slc25a33, Gne, Acox1, Pdk4, Alas1, Sdf2l1, Rpl18, Ldha, Cavin3, Rack1, Pemt,
Ubl4a, Pxmp2, Slc22a7, Adtrp, Enpp2, Samm50, Cela1, Rpl32, Jtb, Fermt2, Chkb, Psmb7, Rpl29, Cd3d, Rpl39, Mgst1, Sorbs1, Vnn1, Fmo5, Ndufa3, Psma6, Fam98a, Pfkfb1, Cox5a, Gls2,
Pbld1, Psmc1, Suclg1, Rpl10, Slc38a2, Slc2a2, Tacr1, Psmc2, Cope, Tmem14c, Gda, Cox14, RGD1565157, C18h18orf32, Cyp2e1, Commd6, Ndufb5, Map2k5, Sdhb, Pttg1ip, Ndufb7, Cyp2c22, Gtf2b, Echs1, Aspg,
Gpat4, Hsd17b2, Pip5k1c, Pgrmc2, Crot, Bach1, Hadhb, Fbxo21, Hspb8, Tat, Decr1, Apoe, Ndufb8, Timm10, Msrb1, Slc25a30, Fgb, C1qb, C1h11orf58, Sult1e1, Rab11a, Plau, Erp29, Fbp1, Ephx1,
Me1, Usp2, Zfp36l2, Acly, Il33, Acbd6, Fth1, Apol9a, Mlycd, Marchf6, Asic3, Ctss, Eif2s2, Acadl, Acads, Atp1b1, Rps6, Cxcl1, Itih3, Klf9, Cyp3a18, Aif1, Slc16a1, Fcna, Odc1,
Tm4sf4, Uqcrh, Nedd4, Coa5, Psmd6, Eif2s1, Eef2, Hexa, Micos10, Srd5a1, Naxd, C17h7orf25, Serpina3c, Enc1, Psmb3, Fam76a, Urah, Sqor, A2m, Macrod1, Ube2b, Vps29, Phpt1, Klf15, Tnfsf12,
Acaa1b, Mcrip2, Upb1, Rapgef4, Mtarc1, Ehhadh, Sds, Psma4, Yrdc, Churc1, Fabp1, C1qa, Bckdhb, Psmd4, Hectd1, Lcn2, Hacl1, Uso1, Gnpnat1, Degs1, Inmt, Use1, Psmd12, Plaat3, Rps19,
Mrps23, Cnpy3, Rpl12, Timm13, Nbn, Eef1b2, Gnmt, Hspe1, Rpl23, Nsun2, Cstb, RGD1564906, Tollip, Anpep, Tp53i13, Tpt1, Fahd2a, Rnaset2, Serping1, Slc25a20, Glyatl2, Lurap1l, Farsb, Sar1b, Zfp354a,
Pfdn1, Azgp1, Etfb, Dnajc3, G0s2, Selenow, Acsl4, Hp, Nr0b2, Dhrs7, Hmgn1, Tprg1l, Abcd3, Fasn, Txnip, Acadm, Nudt7, Pgam1, Atp2b1, Rps10, Stat3, Optn, Babam2, Eci3, Atp5mc1,
Aig1, Hsd17b6, Ciapin1, Cmbl, Psma5, Rps3a, Slc22a5, Ca3, Creld2, Fcgrt, Mpnd, Cisd3, Trir, Gadd45a, Tfam, Retreg1, Nedd8, Smim14, Pex11a, Comt, Fh, Pnpla2, Tmem82, Mfsd2a, Pah,
Ndufv2, Rps17, Slc66a2, Psmc5, Hadh, Tln2, Nupr1, Fabp7, Fads2, Hspa8, Crat, Rpl10a, Atp6v0b, Ces1c, Tyrobp, Bzw1, Cox7b, Hsd17b10, Acsl1, Sertad1, Orm1, Cox7a2l, Hspa5, Adh1c, Pdlim1,
Abcb11, Rnf139, Tmem256, Gsta3, Npm1, Gch1, Psmb4, Nr1i2, Acaa2, Cpt2, Arl1, Mcee, Ung, Gys2, Ran, Hdip1, Retsat, Pxmp4, Acadvl, Sod1, Tbca, C9, Nit2

Down-regulated or lower (302):
Ldhal1, Abhd14b, Arap1, Ccl6, Sap18, Akr1c14, Akr7a3, Ptger3, Reln, Osbpl9, Cyp2f4, Tspan12, Plbd2, Csad, Oaf, Kank1, Pcbp1, P4hb, Slco2b1, Id2, Cebpa, Khk, Psme1, Gamt, Tsc22d1,
Kctd6, Sult1a1, Lage3, Cfi, Stard7, Ugt2b15, Tgoln2, Ptgr1, LOC302085, Hhex, Dgat2, Pnp, Dlc1, Gdi2, Asgr2, Smad5, LOC120101643, Zfp36l1, Aifm1, Sypl1, Cyp2c6, Banf1, Alad, Phb2, Uqcrc2,
Ube2v2, Dusp7, Pon1, Ei24, Inhbe, Pigr, Cyp7a1, C1s, Slc38a3, Fn3k, Pkdcc, Spp2, Itih4, Nomo1, Sigmar1, Nsdhl, Mdh2, Cyp8b1, Acox2, Sert1, Slco1a1, Stag1, Apoa2, Prelid1, Rpl6,
Sparc, Pabir1, Mif, Otc, Cpeb4, Kcna2, Aldh3a2, Tspan31, Id3, Qprt, Pklr, Nit1, Unc5a, Gck, Rfk, Nfe2l2, Ivns1abp, Anp32a, Atrn, Atp5f1a, Arf4, Akr1d1, Atp5mc2, Sult2a1, Atosa,
Apoa1, Asgr1, Dpys, Fetub, Haao, Snx5, Dhtkd1, Hrg, Gstm1, Rbm8a, RT1-Da, Cdip1, Perp, Tmem176a, Nme3, Dnase1l3, Lcat, Agxt2, Adora3, Cdo1, Nlgn2, Kti12, Pdia3, Dusp2, Gsap,
Tmed9, Tsku, Acp2, Adi1, Cyp4f6, Grhpr, Osgin1, Plpp3, Tent2, F10, Cpt1a, Cxcl12, Enpp3, Cdh1, Btbd2, Cp, Aadac, Apcs, Nfib, Bmp1, Cyb5a, Lamp2, Ssna1, Ubl3, Yipf1,
Cops9, Pgap6, Glul, Fbxw5, Eif5, Dhrs3, Ier2, Pecr, Polg2, Hand1, Dpyd, Gsr, Mpst, Serpina3n, Selenof, Ddx6, Avpr1a, Amfr, Acss2, G6pc1, Glod5, Gucy1b2, Stt3b, RGD1565889, Slc40a1,
Hmgcs1, Scn4a, Serpina3m, Kat2b, Diaph1, Slc19a2, Ugp2, Man1a1, C2, Cpn1, Fmo1, Irf2bpl, Dio1, Cdv3l1, Nipsnap3a, Smpd1, C4bpb, Vegfa, Tsen34, Sephs2, Sumo3, Sdc2, Alb, Clp1, Timm8a1,
Hmga2, Lgals8, Ugdh, Cd1d1, Stbd1, Stac3, Notch2, Cd74, Dapk1, Plin3, Fads1, Hpn, Cth, Ctsc, Laptm4b, Ddc, Gclc, Vdac3, Sc5d, Lamtor2, Plg, Ndufb11, As3mt, Insig2, Mxd4,
Prdx4, Hao2, Tmem205, Gc, Mgat1, Apoa5, Apoc1, Pyroxd2, Gjb1, Abhd2, Xylb, Cyp1a2, Arhgef19, Nrep, Acad8, Akap4, Rdh10, Gars1, Mtarc2, Ankrd13c, Pnrc1, Cyp2c11, Popdc2, Fzd5, Cideb,
Dmgdh, Hnrnpm, Sdhd, Slc22a18, Aldh6a1, Prdx1, C4bpa, Tmub1, Serpind1, Gclm, Nr3c1, Vps51, C3, Nnt, Akr1a1, Nr1h3, Gstt3, Maob, Snw1, Nptxr, Clu, Smco4, Nr1h4, Rnf128, Pgk1,
Ppp1r3c, Slc37a4, Fndc3a, Pon2, Usp38, Proc, Tst, Cxxc5, Nt5e, Cdc50a, Cpb2, Arl8b, Selenop, Vtn, Ltbp4, Gsta2, Gbe1, Rrp7a, Gabarap, Calm3, Abcc6, Depp1, HSD3B, Tob2, Shfl,
Msmo1, Cldn3
